Organism: Homo sapiens
Source: Harmonizome dataset LINCS L1000 CMAP Signatures of Differentially Expressed Genes for Small Molecules
Set type: small molecule perturbation
Association: gene-small molecule associations by differential expression of gene following small molecule perturbation
Measurement: gene expression by L1000 assay

Increased expression (71):
- 1060P11.3
- AKR1B10 (aldo-keto reductase family 1 member B10)
- ANXA4 (annexin A4)
- ARHGEF2 (Rho/Rac guanine nucleotide exchange factor 2)
- BACE2 (beta-secretase 2)
- BRD8 (bromodomain containing 8)
- CAPG (capping actin protein, gelsolin like)
- CCNG2 (cyclin G2)
- CENPE (centromere protein E)
- CLEC2B (C-type lectin domain family 2 member B)
- COL9A3 (collagen type IX alpha 3 chain)
- DDIT3 (DNA damage inducible transcript 3)
- DDIT4 (DNA damage inducible transcript 4)
- DEPP1 (DEPP autophagy regulator 1)
- ERBB3 (erb-b2 receptor tyrosine kinase 3)
- F13A1 (coagulation factor XIII A chain)
- F2RL1 (F2R like trypsin receptor 1)
- FAM50A (family with sequence similarity 50 member A)
- GCC2 (GRIP and coiled-coil domain containing 2)
- GDF15 (growth differentiation factor 15)
- GNB5 (G protein subunit beta 5)
- GSDMB (gasdermin B)
- GUSB (glucuronidase beta)
- H1-2 (H1.2 linker histone, cluster member)
- H2AC6 (H2A clustered histone 6)
- HBP1 (HMG-box transcription factor 1)
- HSD17B11 (hydroxysteroid 17-beta dehydrogenase 11)
- HSPA1A (heat shock protein family A (Hsp70) member 1A)
- IGF2BP3 (insulin like growth factor 2 mRNA binding protein 3)
- IGFBP4 (insulin like growth factor binding protein 4)
- IRF7 (interferon regulatory factor 7)
- KCNK1 (potassium two pore domain channel subfamily K member 1)
- KDM3A (lysine demethylase 3A)
- KLF6 (KLF transcription factor 6)
- KLHL24 (kelch like family member 24)
- LUM (lumican)
- MAFF (MAF bZIP transcription factor F)
- MAPT (microtubule associated protein tau)
- MGLL (monoglyceride lipase)
- MVP (major vault protein)
- MX2 (MX dynamin like GTPase 2)
- N4BP2L2 (NEDD4 binding protein 2 like 2)
- NDRG1 (N-myc downstream regulated 1)
- NNMT (nicotinamide N-methyltransferase)
- NUDCD3 (NudC domain containing 3)
- NUPR1 (nuclear protein 1, transcriptional regulator)
- OPTN (optineurin)
- P2RX4 (purinergic receptor P2X 4)
- PARP6 (poly(ADP-ribose) polymerase family member 6)
- PCK2 (phosphoenolpyruvate carboxykinase 2, mitochondrial)
- PIH1D1 (PIH1 domain containing 1)
- PLIN2 (perilipin 2)
- RAP1GAP (RAP1 GTPase activating protein)
- RAPGEF5 (Rap guanine nucleotide exchange factor 5)
- RBM39 (RNA binding motif protein 39)
- RELB (RELB proto-oncogene, NF-kB subunit)
- RGS1 (regulator of G protein signaling 1)
- SAT1 (spermidine/spermine N1-acetyltransferase 1)
- SCGB2A1 (secretoglobin family 2A member 1)
- SCYL3 (SCY1 like pseudokinase 3)
- SEL1L3 (SEL1L family member 3)
- SLC1A1 (solute carrier family 1 member 1)
- SLC38A2 (solute carrier family 38 member 2)
- SLC7A11 (solute carrier family 7 member 11)
- SMAD3 (SMAD family member 3)
- SOX4 (SRY-box transcription factor 4)
- SQSTM1 (sequestosome 1)
- SULT1A1 (sulfotransferase family 1A member 1)
- TNFSF10 (TNF superfamily member 10)
- WASHC4 (WASH complex subunit 4)
- WSB1 (WD repeat and SOCS box containing 1)

Decreased expression (78):
TIMM8B, MDFIC, ISG20L2, FABP5, HEY1, MRPL20, CSRP1, C1orf116, SLC6A14, REG3A, SRSF1, EFNB2, TMX1, ID1, B3GNT1, LOXL1, GATA3, NOLC1, ASF1A, SDC2, HMGN3, HES1, CCDC85B, DUT, RRP1B,
CPE, ENO1, UBE2N, PIK3R1, PALLD, F3, PRR7, URI1, CCN1, ACTB, UCHL3, CNN3, ALDH1A3, TRIAP1, COTL1, NME4, RPIA, SRM, CHERP, GLRX5, SYNGR1, PSMG1, HBB, CRYBG1, BEX3,
CBFB, CALM1, MYCBP, EIF4E, SMARCD2, POP5, GRWD1, CDC25A, RRS1, PRKCH, TIMM9, HNRNPA0, UBE2M, SERPINB2, CSRP2, NELL2, S100A9, TMCO1, PRKAR2B, S100A8, LSM6, FEN1, MAT2A, DUSP14, TMEM109,
OLFM4, SLIRP, ID3

Gene list: BRD-K68174511_-666_HT29_6.0_h_10.0_um
